Gene list: Venlafaxine-320 mg/kg in Water-Rat-Heart-3d
Species: Rattus norvegicus
Database: Enrichr library DrugMatrix
Set type: genes differentially expressed in rat or human cells and tissues after a compound
Resource: https://ntp.niehs.nih.gov/drugmatrix/

Up-regulated or higher (315):
Rnh1, Ramp2, Col14a1, Ndufv2, Lhfpl6, Xirp1, Cops6, Actr10, Vim, Mdh2, Tcp11l2, Selenof, Rapgef5, Mypn, Chchd3, Sesn1, Mpc1, Sparc, Stt3b, Oas1k, Cblb, Rps8, Sln, Tagln, Plod2,
Mtarc2, Cops2, Cox7b, Cpt1b, Plaat3, Slc16a1, Acta1, Psmb3, Acat1, Tpt1, Mgp, Tsc22d1, Btf3, Rpl32, Depp1, Cdc42, Dnaja2, Txnip, Sod1, Mrpl17, Actn2, Kank1, Ptgis, Ube2j2, Kat2b,
Fabp4, Rack1, Fahd2a, Ece1, Fam107a, Kdelr1, Rheb, Fkbp5, Dram2, Enc1, Adamts9, Flna, Ccng1, Bag3, Csde1, Rab12, Tomm20, Ube2b, Tmed2, Pdk4, Rpl10, Ppp2ca, Acadl, Emc3, Lum,
Lmcd1, Ctsf, Timm10, Ldhal1, Ccdc80, Rrad, Mybpc3, Use1, Wls, Tspan3, Selenop, Id1, Htra3, Tceal8, Mdh1, Nek7, Cd63, Ivns1abp, Plcd1, Ubqln4, Msl3, Cpt2, Tnfsf12, LOC690109, Pdia3,
Srsf11, Cavin3, Rpl12, Pts, Pfdn2, Tfam, LOC100910558, Eif5, Retsat, Wbp1l, Pgm5, S100a9, Sulf2, Ctnnal1, Hspb6, Pccb, Pdlim3, Ucp2, Sec31a, Trio, Dstn, Hspa8, Amfr, Anp32e, Ldha,
Cyp4b1, Snrpb, Swi5, Lgals3, Ppp1cb, Csrp3, Snrpel1, Rpl39, Eif4g2, Tmem14c, Pgam1, Rpl10a, Srsf5, Eif4ebp1, Gfpt2, Pitrm1, Agl, Ybx1, Ndufs6, Ucp1, C1qb, Mfn2, Cyb561, Psma6, Gda,
Baiap2, Cnn1, Fitm1, Itgb1, Spsb1, Nudt21, Pdlim1, Rps11, Txndc15, Rpl21, Sult1a1, Psme4, Sypl1, Rps15, Urod, Kdelr2, Lyz2, Postn, Calm2, Cs, Lrrfip1, Rpl6, Mmp14, Rps17, Tm9sf2,
Cidea, Cltc, Hnrnpk, Klf9, Rpl23, Rps6, Gpc1, Itga8, Acadm, Acsl1, Ldhb, Mylk3, Sorbs1, Nedd8, Pttg1ip, Ccn2, Acox1, Col1a1, Exosc4, Ube2g2, Aoc3, RGD1561181, Hspa5, Cebpd, Hmox1,
Apoe, Resf1, Rcn3, Tmem65, Xdh, Ifngr1, Nme2, Prdx1, Rbis, Adamts1, Ctsl, Clu, Glul, Per1, Cd36, Eln, Gnai3, Klc1, Tnfrsf12a, Dgat2, Htra1, Psmc1, Tob2, Rps20, Aldh6a1,
Pdp1, Dcn, Hprt1, Rraga, Pdcd6, Folr1, Pklr, Ap2m1, C1qc, Cdadc1, Efr3a, Rbm3, Slc25a4, Lamp1, Cd74, Cabcoco1, Psma2, Scoc, Atp5pb, Pi4ka, Tpm2, Emc10, Ccn3, Nupr1, Igfbp3,
Samm50, Sdf4, Myh11, Tsc22d3, Vdac2, Dkk3, LOC685548, Acsl4, Lyve1, Ccni, Pola2, Gpat4, Rps19, Arrdc2, Rps3a, Retreg1, Tgm2, Psmd2, Gpihbp1, Ifrd1, Ctsh, Ldb3, Ak3, Ndfip1, Nudt4,
Dync1i2, Cdkn1a, Rpsa, Atp5f1c, Pde4dip, Abra, Ibsp, Timp2, Mcl1, Anpep, Ints14, B3galnt1, Mxd4, Arf4, Phb2, Ttc13, Ltbp4, Stat3, Cryab, Mtus1, Plat, Sdcbp, Fhl1, Itm2c, Psma5,
Anxa1, Copb2, Bag1, Golga7, Lrg1, Fgl2, Raly, Inpp5a, Ptpn11, Jtb, Rps10, Psmc5, Sparcl1, Phf21a, Palm2akap2

Down-regulated or lower (285):
Abtb2, Acaa2, Adora3, Adprs, Adsl, Auh, Aifm1, Akr1a1, Akr1b1, Akr1c14, Akt1, Alas1, Alas2, Alb, Alpk3, Apln, Apoo, Araf, Arhgap21, Arid2, Atp1b1, Atp5f1a, Atp5f1d, Atp5mc1, Atp5mc3,
Atp5mf, Atp5po, Atp6v1f, Baat, Babam1, Banf1, Bola3, Bsg, C1qbp, C20h6orf136, Ca14, Calm3, Casq1, Casq2, Cav1, Cavin2, Ccnt2, Cd48, Cdip1, Cdipt, Cep85, Chst10, Cisd1, Ckm, Clic2,
Cnn3, Coa5, Col6a3, Commd9, Coprs, Copz2, Coq10a, Cox14, Cox6a2, Cxxc5, Cyb5a, Ddx6, Dennd5a, Dlat, Dlc1, Dmac1, Dnaaf9, Dnajc8, Dnpep, Dsp, Dus1l, Dusp2, Dusp7, Egln1, Ehd1,
Etfb, Fam111a, Fech, Fhl2, Fkbp1a, Fmc1, Fn3k, Fos, Fth1, G0s2, Gdi2, Gfm1, Ghdc, Gja1, Glod5, Gnb1, Got2, Grn, Guk1, Gypc, Hadh, Hadhb, Hand1, Hcfc1r1, Hhatl,
HIAT1, Hk1, Hmga2, Hopx, Hrg, Hspe1, Idh3a, Idh3g, Igfbp5, Immt, Inhbe, Iqsec2, Irx4, Isg20l1, Isyna1, Itga7, Itgb1bp2, Kansl3, Kgd4, Pnp, Kmt2b, Lamtor2, Lamtor3, Lgals3bp, Lix1l,
Lmod2, LOC100910973, Lrrc4b, Lzts2, Macrod1, Maf1, Mag, Man1c1, Manbal, Map2k5, Map4k3, Marchf6, Marcks, Mavs, Mcee, Mcrip2, Med1, Mef2a, Micos10, Mims1, Mlip, Mmp15, Mrfap1, Mrpl15, Mrpl16,
Mrpl28, Mrpl42, Mrpl53, Mrps12, Mrps24, Mrps33, Mrps5, Mrps9, Mtch2, Myadm, Myadml2, Myl3, Ndufa10l1, Ndufa3, Ndufb10, Ndufb11, Ndufb8, Ndufs2, Ndufs7, Nedd4, Nfib, Nlgn2, Nnt, Nptxr, Nrep,
Ntmt1, Obscn, Otud4, Oxa1l, Pabir1, Pacsin2, Pacsin3, Paqr6, Park7, Pcca, Pcmtd2, Pecr, Penk, Perp, Pfdn1, Pgk1, Phldb1, Phospho1, Pitpnb, Pkdcc, Pkp2, Pla2g5, Plec, Plxnd1, Pmm2,
Pnpla2, Podxl, Poglut3, Popdc2, Ppa1, Ppfibp1, Ppp1ca, Ppp2r1b, Prdx2, Prph, Psme2, Ptcd3, Ptgr2, Ptp4a3, Puf60, Pyroxd2, Rab29, Rab3a, Rai14, Rangrf, Rarres2, Rbpms2, Rere, Rnf10, Rnpep,
Rpl29, Rrp7a, RT1-Da, Rtl8a, Schip1, Scn4a, Sdhb, Sdhd, Septin4, Sert1, Sgcb, Sh3bgr, Shank3, Sirt5, Slc25a3, Slc2a4, Slc38a2, Slc4a1ap, Slpi, Smad5, Smpd1, Snrnp27, Snw1, Sod2, Sorbs2,
Spink8, Src, Stard7, Suclg1, Dst, Tacr1, Tcf4, Tfrc, Thap3, Timm17a, Timm21, Tmcc2, Tmem256, Tmem38a, Tmpo, Tnks2, Tnni3, Tns1, Trappc1, Trim28, Trim72, Tsc22d4, Tsen15, Tuba1b, Tubb4b,
Tubb5, Txn1, Uqcrc2, Uqcrh, Urm1, Vdac3, Vegfa, Vps51, Zeb1, Zfx
